# CPC018 NPC 24H-le 300-10.0

Organism: Homo sapiens
Source: Enrichr library LINCS L1000 Chem Pert
Set type: genes differentially expressed after treatment with a drug or compound
Resource: https://clue.io/

Up-regulated or higher (42):
ADAM28 ALDH3B1 ARPC4 ATP2B2 BBIP1 CACNA1C CDC14B CEND1 CLEC4M COX7C CPA2 CPS1 CR2 DBP DPY19L2P2 DSP EDA2R EIF1AX EPS15 HAGH HAUS7 HERC6 HLF HLTF IRF5
ITGA2B KPNA6 NFIL3 NQO2 OXA1L PLXNA1 PMM2 RFPL2 RGS5 RPL18 SGCB SIKE1 SLC22A1 SLC3A2 SSTR3 TESK1 THAP11

Down-regulated or lower (51):
- RARB (retinoic acid receptor beta)
- JMJD7 (jumonji domain containing 7)
- IL17RC (interleukin 17 receptor C)
- ELK1 (ETS transcription factor ELK1)
- IL1R1 (interleukin 1 receptor type 1)
- AKAP13 (A-kinase anchoring protein 13)
- BCKDHB (branched chain keto acid dehydrogenase E1 subunit beta)
- ITGA2 (integrin subunit alpha 2)
- ATP6V0C (ATPase H+ transporting V0 subunit c)
- NPBWR2 (neuropeptides B and W receptor 2)
- NOX4 (NADPH oxidase 4)
- ABR (ABR activator of RhoGEF and GTPase)
- ITGA5 (integrin subunit alpha 5)
- CCL18 (C-C motif chemokine ligand 18)
- ST3GAL6 (ST3 beta-galactoside alpha-2,3-sialyltransferase 6)
- ITGB3 (integrin subunit beta 3)
- CENPN (centromere protein N)
- ATRX (ATRX chromatin remodeler)
- RASSF2 (Ras association domain family member 2)
- PMPCA (peptidase, mitochondrial processing subunit alpha)
- ARHGAP28 (Rho GTPase activating protein 28)
- PRNP (prion protein (Kanno blood group))
- ALDH6A1 (aldehyde dehydrogenase 6 family member A1)
- ITGA6 (integrin subunit alpha 6)
- FAM234B (family with sequence similarity 234 member B)
- ASAP3 (ArfGAP with SH3 domain, ankyrin repeat and PH domain 3)
- CEBPD (CCAAT enhancer binding protein delta)
- FOXO3 (forkhead box O3)
- CLDN18 (claudin 18)
- PRDX3 (peroxiredoxin 3)
- CTTN (cortactin)
- ARSD (arylsulfatase D)
- ATXN7L1 (ataxin 7 like 1)
- DSC3 (desmocollin 3)
- ADSL (adenylosuccinate lyase)
- MRM1 (mitochondrial rRNA methyltransferase 1)
- ARHGEF7 (Rho guanine nucleotide exchange factor 7)
- RABEPK (Rab9 effector protein with kelch motifs)
- KCNF1 (potassium voltage-gated channel modifier subfamily F member 1)
- AGPAT2 (1-acylglycerol-3-phosphate O-acyltransferase 2)
- COCH (cochlin)
- NR2F6 (nuclear receptor subfamily 2 group F member 6)
- L1CAM (L1 cell adhesion molecule)
- MYO10 (myosin X)
- CALU (calumenin)
- AP1S1 (adaptor related protein complex 1 subunit sigma 1)
- PNLIPRP2 (pancreatic lipase related protein 2 (gene/pseudogene))
- TM4SF1 (transmembrane 4 L six family member 1)
- PMP22 (peripheral myelin protein 22)
- NUDT21 (nudix hydrolase 21)
- AOX1 (aldehyde oxidase 1)
